MRPL57
Homo sapiens, CM4AI KOLF21J CRISPRi Gene Perturbation Atlas, Harmonizome

Up-regulated genes (220):
ADGRL4, ADORA1, ADRA2A, AGAP2, AIF1, AJAP1, AMIGO2, AP1S1, ARHGEF9, ASB4, ATP5MK, ATP8B4, C11orf42, C11orf91, C19orf84, C1QTNF2, CAMTA2, CCDC154, CCDC175, CCDC181, CCDC68, CCHCR1, CDH10, CEBPZ, CFAP57,
CFAP58, CHD1L, CHRNA10, CLSTN3, CNDP1, CNTN3, CPNE5, CRHR2, CSNK1G2, CSNK2B, CUL7, CYP2A13, DCST1, DGKQ, DHDH, DHFR2, DIO1, DNAAF3, DNAJC12, DOK3, DPPA5, DRD4, DYDC1, EIF2AK1, EPN3,
ESPN, EYA4, F2RL2, FAAP100, FAM241B, FBLN7, FBXO6, FGF20, FMO2, FOXN4, FRMPD2, FSAF1, G0S2, GABARAP, GABRB1, GABRD, GARIN1B, GJD2, GMPR, GPR19, GPRC5A, GPX4, GRIN3B, H2BK1, HPSE,
IBA57, IFT70B, INAFM1, ISLR, ITLN2, KCNB1, KCNN4, KCNT1, KHDC3L, KHDRBS2, KMO, KRTDAP, KYNU, LAMA4, LIMS2, LIPT1, LMNTD1, LMX1A, LRRC56, LTB4R, LY6G5B, MAG, MAGEA11, MAOB, MAPK15,
MEF2C, MEIKIN, MFNG, MGAM2, MINAR1, MIXL1, MMP28, MOG, MPIG6B, MPPED2, MRLN, MSANTD1, MTMR7, MYEOV, NAGPA, NAPA, NBPF10, NBPF11, NCMAP, NDFIP2, NIPAL4, NLRP1, NPHP1, NPIPB9, NPRL2,
NT5E, NUDT4B, NUTM2G, NYAP1, OLFM3, OR52A1, OR56A1, OR9Q1, OXCT2, PANK4, PARD3, PCDHGA6, PCNX3, PCSK1, PCSK4, PDE6B, PDZK1, PKNOX2, PLGLB1, PLVAP, PNMT, PRPF38B, PRSS27, PRSS38, PSMC2,
PTGER1, PTGER4, PTMA, PWWP3B, RAB7A, RAMP1, RASSF6, RGL4, RPH3A, RPL10, RPL11, RPL12, RPL9, RPS12, RPS6, RPS8, S100PBP, SATL1, SAXO5, SEC11C, SEC14L4, SELPLG, SGCG, SH2D4B, SIX1,
SLC15A5, SLC16A13, SLC16A4, SLC16A8, SLC22A31, SLC24A5, SLC25A44, SLC7A9, SMIM38, SPAG4, SPINK1, SPMIP9, SPX, SRPX2, ST3GAL5, STAC3, STX18, SYCP2, TBKBP1, TCP11L2, THBS3, TMEM253, TMEM52, TNFAIP3, TNFRSF11B,
TNFRSF1B, TNFRSF25, TNNC1, TP73, TRMO, TRPM1, TRPM6, TSNAXIP1, UBE3B, UNC13D, VSTM1, WFDC6, YPEL4, ZBTB45, ZBTB7C, ZFP36, ZNF154, ZNF593, ZNF658, ZSCAN1
